BAPTA-AM
Homo sapiens, Enrichr library LINCS L1000 Chem Pert Consensus Sigs

Set type: genes differentially expressed after treatment with a drug or compound
Resource: https://maayanlab.cloud/sigcom-lincs/#/Download

Up-regulated or higher (245):
RNF167, PTP4A1, ITGA7, CRYL1, IGLL1, THBS1, TES, CSRP1, VNN1, TMEM106C, UPP1, MBNL2, KLK6, NDRG2, HERPUD1, COMT, AOC1, ARHGEF2, PLCE1, SERPINB1, TRAF5, UGT2A3, PLAT, BIK, TUFT1,
PCSK6, SAT1, UGT2B15, LMBRD1, CLIC4, DNAJC12, MXI1, TMEM176A, DUSP3, LSM5, CRABP2, IL17RB, DDIT3, SMAGP, MITF, CSTA, UGT2B28, MRPS16, PRG2, ACKR3, BHLHE41, MYRF, PCCB, GGH, RMND1,
S100P, EPHA3, MFAP5, SEL1L3, CRP, SDC3, COXFA4L2, CYP2J2, ABCA2, IL1A, TSPAN7, CPB1, TNFAIP6, ITPR3, IFI27, RNASE1, PRKCQ, ELF3, ASAP2, LYN, PLOD2, GUSB, DDAH1, MT3, TRIP6,
CLEC3B, ISYNA1, NPEPL1, HSPA2, MBP, GDF15, GBE1, MCAM, NPR3, ECM1, OSBPL1A, SELENOP, RAP1GAP2, PRAME, PFKFB3, PCK2, CEACAM6, SLC67A1, CST3, AKR1C3, HOMER3, SERPINA3, GNG12, RPIA, ME2,
SPINK2, ATF3, RYR3, IPO13, GC, FGF1, MTHFD2, HEPH, KCNMB1, MYO1B, GSTM3, GATM, GABRP, SPP1, TSC22D3, PHACTR1, CA2, BEX1, SHMT2, MAP7, ACYP2, PDLIM3, LGALS1, RGS20, PDZD8,
CDK18, PAN2, MYO6, F3, AKR7A3, SLC75A1, PDGFD, C2CD5, SYNJ2, ZBTB38, TXNDC9, TMT1A, ALDOA, TBC1D9, WDR41, MTMR11, APLP1, KRT23, CASP7, ITGB3BP, NRIP1, MINDY1, GLA, CDKN1A, IGFBP2,
DENND2D, LHPP, VEGFA, GGT1, ARTN, TRIB3, POLR2I, CAMK2N1, BIN1, ADCY1, AK4, AKR1B10, RPA3, RAMP1, SRPX2, EPS8, ENPP4, KRAS, PLEKHB1, SLC27A2, P4HA1, CXCL3, AREG, ALB, FST,
RAB32, FAM162A, EMID1, PNMA2, DDIT4, TCEAL9, HOPX, TPM2, CST6, FGFR3, CPA3, GOLGA8H, GSAP, RBP1, ZIC1, CAMK2B, TNNT1, EREG, MMP10, PBLD, PLAGL1, SULT1C2, SLC17A3, HSPA6, EGR1,
F8, ACSM3, IFI6, KRT17, SHTN1, SPRED2, SCG5, PIGT, FGL1, IER5, SSPN, STC2, AGTR1, SKAP2, PLAU, XPNPEP1, MAB21L1, COMMD8, TGFA, GRB7, ABCC3, GRIA2, PTHLH, LMO2, UGDH,
ITPRID2, CLTB, ALDH1A3, LGALS3BP, PSCA, KRT8, SLC4A4, SPATA20, LGALS4, NBN, PLS1, SERPINB2, SRC, SPINK1, COL4A5, PLGRKT, GPX2, LPAR1, STK39, PPBP

Down-regulated or lower (247):
AACS, AASDHPPT, ACSL1, ACSL3, ADIPOQ, AFF1, ALDH2, ALOX15B, ANOS1, ANXA6, AP1S1, AP2M1, ARCN1, ARG2, ARHGAP45, ARHGEF3, ASAP1, ASXL2, ATP9A, AURKB, AUTS2, BAX, BMP2, BPHL, C2CD2,
CALCRL, CASD1, CCDC86, CCL2, CCN2, CCR2, CD2, CD200, CD36, CD40, CD8A, CD9, CD99, CDC123, CDC25B, CEACAM1, CEBPZ, CENPF, CEP68, CFAP20, CHGB, CHST2, CKAP4, CNN3, COL6A1,
COLEC12, CSGALNACT1, CST1, CTSZ, CXCL11, CXCL9, DBI, DDX3X, DHCR24, DHCR7, DLAT, DLD, DNAJA1, DOCK4, DPAGT1, DPP4, DPYSL3, DTL, EDNRA, EIF4G1, ELP1, FABP6, FADD, FADS2, FASTKD5,
FBXL12, FDX1, FOXO1, FSD1, G0S2, G3BP2, GAL, GBP2, GIMAP4, GIMAP6, GNA11, GNAS, GNG4, GNPTAB, GRWD1, GSTA4, GULP1, HEY1, HLA-DPA1, HLA-DQA1, HLX, HMBS, HMG20B, HMGCS1, HNRNPA0,
HSP90AA1, HSPA1A, HSPA8, IARS2, ID1, ID2, ID3, ID4, IDH1, IDH3A, IGFBP5, IL10RA, IL27RA, IMPDH1, KLK2, KLK3, KMT2A, KPNB1, KRT15, LAMA4, LAMP3, LCK, LDB2, LEF1, LMNB1,
LPAR6, LRRC17, LRRC47, LRRN3, LTB, LTF, LXN, MAGEA3, MCM10, MED1, MEX3D, MLF2, MOB4, MPZL2, MRPS2, MRTFB, MSMB, MSMO1, MX1, MYH10, NCAPD3, NDUFS2, NEFH, NEK2, NELL2,
NFATC3, NFKBIA, NID1, NMT2, NOTCH1, NPAT, NPY, NQO2, NR4A2, NUDT11, NUDT4, NXN, PALMD, PBX3, PDAP1, PDE4B, PERP, PGGHG, PIK3CD, PIM2, PIP4K2B, PKIA, PLA2G2A, PMCH, PODXL,
PPOX, PPP2R1B, PPP3CA, PRDX2, PRKAG2, PRKCA, PRPF19, PRPF4, PRRX1, PSMC2, PSMD1, PSMD2, PSMD5, PUS3, RAB5C, RAPGEF2, RBM15B, REXO2, RGCC, ROBO1, RPP38, RRS1, S100A10, SC5D, SCN3A,
SERINC5, SERPINB9, SFRP1, SIRT3, SLC16A5, SLC2A3, SLC4A1, SMAD1, SNCAIP, SNRK, SNRPB, SNX7, SOX11, SPOCK2, SPTSSA, SQLE, SRRM2, TARP, TBC1D4, TCIM, TFAP2C, TFRC, TGM2, TLR4, TMEM131L,
TMEM158, TMEM243, TNFRSF21, TRHDE, TRPS1, TUBB3, TUBB4B, UCP2, UFC1, UQCRFS1, USP13, USP7, VCP, VPS28, WASHC4, WDR26, WNK1, XPO7, ZC3HAV1, ZEB1, ZNF331, ZNF586
